Gene set: Lipoic acid_LOX-IMVI
Species: Homo sapiens
Database: Harmonizome dataset Tahoe Therapeutics Tahoe 100M Perturbation Atlas
Description: Lipoic acid perturbation in LOX-IMVI cell line (Tahoe Therapeutics)
Set type: drug perturbation
Association: gene-drug perturbation associations by differential expression of gene following drug perturbation
Measurement: gene expression by RNA-seq

Increased expression (100):
EFNA5, HSP90B1, DTNA, LSAMP, P4HA1, GBE1, MACF1, NDRG1, PBX3, TRIO, DST, ASPH, HSP90AA1, P4HB, AGAP1, PRKCE, SLC8A1, RUNX1, MYO10, EEF1A1, JARID2, SLC2A3, IGF2BP2, PHACTR1, AKAP12,
PTPRD, SERPINE1, LIMCH1, MGAT5, RPS2, TANC2, FMNL2, PRELID2, ZCCHC7, PTPRG, ADAMTS6, KDM4C, NALF1, UBA6, SPATS2L, CRIM1, RPS12, HIVEP2, GOLGA4, GPHN, FGFR1, SIPA1L3, NEDD4, DOCK5, TTC3,
TXNIP, PCBP2, MSN, SSH2, MAGI2, NFAT5, ITPR2, KDM2A, GFPT1, ZNF638, PDE8A, ANO6, ESYT2, RBMS3, EEF2, RPS3, RPS6, GOLGB1, BRD4, HOOK2, PTK2, KDM4B, EPB41L2, ARFGEF3, TAF15,
HILPDA, RBPJ, COPA, DNAJC5, NBAS, HSPH1, PABPC1, MCL1, INTS6, HMGA2, MLLT3, SUPT3H, CDH13, CALU, ZEB2, PPP1R15A, RIC1, GRAMD1B, SMYD3, HSPA8, PFKFB4, EGFR, KTN1, ITGA6, DNAJA1

Decreased expression (100):
GAPDH TMSB10 VIM VCL AHNAK SMURF2 LOC112694756 CALM1 RTN4 CALD1 ACTG1 PTMA RAD21 ADAM19 OSMR YES1 PTCHD4 NEDD4L KLF7 APP NAMPT ITGB1 NTM CTSB EIF1
PDE4D PLEKHA5 RPS24 YWHAZ HSP90AB1 MCTP1 MT2A FRMD6 NABP1 ARPC2 CD44 NPC1 CDK17 ACTN1 STAT1 NF1 ERBIN ACTR2 PKM TPM4 RPLP0 RPLP1 H1-0 BTG1 ABI1
RBMS1 GNAS RPL35A ANK3 KYNU TPI1 TNNC1 EIF4A1 EIF3H ANKRD28 RPL32 DDAH1 ENKUR JMJD1C ZNF217 WDR26 RPL19 HLA-E RPL27A MAML2 ITGAV PLCB1 BMPR2 RPL4 GLIPR1
SCD RFX8 TUBB KHDRBS1 TPT1 PGK1 ACSL4 CAP1 HMGA1 CFAP299 RPL23 STC1 EIF3E TMEM123 PMP22 WDR43 SMG6 GPC6 FOXP1 EMP1 STK17A VDAC1 SPAG9 ARL6IP1 YWHAB
